# PPP2R3C

Organism: Homo sapiens
Source: CM4AI KOLF21J CRISPRi Gene Perturbation Atlas, Harmonizome

Up-regulated genes (219):
ACER1, ACSBG2, ADRA1D, ADRB2, ALG2, ALOX15B, AMH, ANKS4B, AOC3, APEX1, ARHGAP15, ARL14EPL, ATP6V1B2, ATP6V1G2, AVPR1A, BAHCC1, BCO1, BICD1, BNC1, BTG4, C22orf31, C8orf90, CALCA, CALR3, CAP1,
CBLIF, CCDC38, CCL27, CD52, CD79A, CDH17, CDHR2, CDKN3, CEP250, CFAP276, CFAP99, CISH, CLDN16, CLDN22, CLEC2A, COL20A1, COL4A5, CPA2, CST7, CYP2E1, CYP2F1, CYP3A7, DCAF12L2, DDC, DERL1,
DHH, DNAI7, DNMBP, DUSP15, DUSP28, EEIG1, EIF3D, ELAVL4, ELFN1, ELOA2, ENAH, EPO, ETV7, EVPL, EXOSC8, FAM9B, FBXO4, FFAR4, FGF7, FGFBP1, FKBP7, FOLR1, GAB1, GAL3ST4, GATA2,
GCLM, GDF9, GFI1, GGACT, GGCT, GMEB1, GMNC, GNLY, GPR19, H3-7, HELT, HIC1, HJV, HRH4, HTR2A, HTR6, HUS1B, ICAM2, IFIT1B, IL11, IQCN, ITGBL1, KCNA6, KCNC2, KCNE1,
KHK, KLK4, KLRB1, KRT86, LGALS7B, LRRC10B, LRRTM1, LTBR, MAB21L1, MAP2K2, MAU2, MEIOB, MEOX2, METTL2B, MPO, MTMR11, MTRF1L, MYH13, MYLK2, NDP, NGFR, NMBR, NOD2, NOTCH2NLB, NPIPB15,
NR0B1, NR5A1, NUB1, OCSTAMP, OLAH, OR6J1, P2RX3, PAN3, PAQR5, PCDH12, PCDHGA5, PCSK1, PCYT1B, PDE6G, PEX7, PFKFB1, PHAX, PHF24, PIGU, PJVK, PLA2G2A, PLAAT2, PLXNA2, POU2AF1, POU5F2,
PROC, PRRX2, PRSS54, PTPN20, RABL2A, RAD21L1, RAMACL, RASSF1, RBM20, RNASE13, RNASEH2A, RNF222, RNFT1, ROPN1L, RTL5, RTN4RL1, SBF1, SCNN1B, SCRT2, SHH, SHISA7, SIX2, SLC22A25, SLC30A2, SLC6A12,
SMIM31, SMIM38, SOST, SOWAHA, SP5, SPACDR, SPN, STAR, STK33, TAF7L, TAS2R31, TBX3, TEFM, TERB1, TESK1, TEX19, TF, TGFBR3L, TGM6, THBD, TICRR, TM7SF3, TMCO5A, TMEM121, TMEM40,
TMIGD2, TNFSF4, TSPAN6, TTI2, TTLL8, TUBE1, UBR5, UFSP1, UTS2, VSIR, VSTM2A, ZBBX, ZCCHC12, ZNF19, ZNF324, ZNF365, ZNF554, ZNF600, ZXDC
